Organism: Homo sapiens
Source: Enrichr library RummaGEO DrugPerturbations 2025
Set type: genes differentially expressed after treatment with a drug or compound
Resource: https://rummageo.com/

Up-regulated or higher (1047):
AASS, ABCA7, ABCF1, ABL1, ABR, ACAA2, ACAP3, ACLY, ACTL6A, ACTN4, ACTR2, ADAM33, ADAMTS12, ADAMTS14, ADAMTS20, ADAMTS7, ADAMTS9, ADGRA3, ADGRL2, ADGRV1, ADH5, ADRA2B, AFAP1, AFDN, AFF1,
AGO1, AGRN, AHCY, AHDC1, AIDA, AIF1L, AIPL1, AKAIN1, AKAP13, ALCAM, ALDH4A1, ALDH7A1, ALX1, AMOT, AMOTL1, ANKRD33B, ANLN, ANO6, ANP32A, ANP32E, ANPEP, ANXA2, ANXA5, APELA, APEX1,
API5, APLNR, APLP2, APMAP, APOE, AQP6, ARGLU1, ARHGAP11A, ARHGAP15, ARHGEF2, ARID1A, ARID3A, ARID3B, ARL6IP1, ARPP19, ARSF, ARSI, ASIC1, ASPH, ASPM, ASTN2, ATP11A, ATP2A3, ATP2B1, ATP5F1A,
ATP5PB, AUTS2, BAG6, BARD1, BARX1, BAZ2A, BCAS1, BCAT1, BCKDHB, BCL6B, BCR, BHMT, BIRC5, BRCA2, BSG, BST2, BTBD17, BTG2, BUB1, BUB1B, C1orf115, C1orf167, C1orf226, C6orf141, CA4,
CABP2, CACHD1, CACNA1H, CADM1, CALM2, CALR, CALU, CAMKV, CAP1, CAPN12, CAPN5, CARHSP1, CASP3, CBFA2T2, CBX1, CBX2, CCBE1, CCDC169-SOHLH2, CCDC60, CCDC88C, CCNB1, CCNB1IP1, CCNB2, CCNJL, CCNY,
CCT3, CCT5, CCT7, CD248, CD276, CD38, CD63, CD99, CDC20, CDC25C, CDC42EP4, CDCA2, CDCA7, CDCA7L, CDH5, CDH6, CDK2, CDK5RAP2, CDK6, CDKN1C, CECR2, CELSR2, CEMIP2, CENPE, CENPH,
CENPU, CENPW, CEP55, CFAP298, CFAP77, CHAF1A, CHD4, CHD7, CHGA, CHRNA1, CHRNB4, CITED2, CKB, CKS2, CLDN10, CLDN6, CLEC18C, CLIC1, CLIC4, CLIC6, CLNS1A, CLU, CMTM7, CNN2, CNOT1,
CNOT12, CNTNAP2, COL11A1, COL14A1, COL27A1, COL5A1, COL6A2, COL9A1, CORO1C, COTL1, COX7C, CPVL, CPXM1, CRB2, CRMP1, CRYBG3, CSE1L, CSPG4, CSRP2, CTBP2, CTDSP2, CTNNA1, CTNNA3, CTNNB1, CTNND1,
CTSV, CYB5R2, CYB5R3, CYYR1, DBN1, DCC, DDB1, DDX1, DDX56, DEK, DEPDC1, DEPDC1B, DES, DHCR24, DHFR, DHX15, DHX9, DISP1, DISP3, DKKL1, DLGAP5, DLK1, DLL1, DLL3, DLX3,
DMRTA1, DNAJC5, DNM2, DNMT3A, DNMT3B, DOCK4, DOT1L, DPPA4, DRAXIN, DRD2, DSG2, DSPP, DTL, E2F1, E2F2, EBF2, EBF3, ECE1, ECHDC3, EDIL3, EDN3, EEF1A1, EEF1G, EFNA5, EFNB2,
EGFLAM, EIF3A, EIF3B, EIF3C, EIF3E, EIF4A1, EIF4B, EIF4EBP2, EMILIN2, EML4, EMP2, ENAH, ENO1, ENPP2, EP400, EPB41, EPB41L5, EPHA2, EPHA4, EPHA7, EPHB2, EPHB4, ERBB4, ESCO2, ESPL1,
ESRP1, ETV1, EXO1, EYA1, EZH2, F2R, FABP7, FAM110A, FANCI, FAT1, FAT2, FAXDC2, FBL, FBLN1, FBN2, FBXL7, FERMT2, FEZF1, FGFR4, FKBP10, FKBP1A, FKBP8, FLNA, FLNB, FLNC,
FLRT3, FMNL2, FNDC5, FOCAD, FOLR2, FOXA1, FOXB1, FOXM1, FOXN3, FPGT, FRAS1, FREM2, FRMD6, FRYL, FSCN1, FSTL1, FUS, FZD7, G3BP1, GAA, GALNT17, GALNT2, GALNT5, GANAB, GAPDH,
GARIN1B, GATA5, GBA2, GCA, GDI2, GFPT2, GFRA1, GJA3, GLDC, GLI2, GLI3, GLO1, GLUL, GNG8, GNS, GPAT4, GPBP1L1, GPC2, GPC3, GPR142, GPSM2, GPX8, GRAMD1C, GREB1, GREB1L,
GREM1, GRHL3, GRK3, GRK5, GRN, GSDMD, GSN, GSTP1, GTF3C2, H1-0, H1-10, H2AZ1, H2AZ2, H3-3B, HADHA, HAPLN1, HASPIN, HAUS4, HDAC1, HDAC2, HEATR1, HECTD3, HEG1, HEPH, HES6,
HJURP, HLA-A, HLA-C, HLA-E, HMCN1, HMG20B, HMGA1, HMGA2, HMGB2, HMMR, HNRNPA0, HNRNPA1, HNRNPA2B1, HNRNPC, HNRNPD, HNRNPDL, HNRNPH1, HNRNPK, HNRNPR, HOMER3, HOOK2, HPCA, HRNR, HS3ST6, HS6ST1,
HSD17B4, HSP90AB1, HSPG2, HTR1D, HYOU1, ICMT, IDH1, IGDCC3, IGF1R, IGF2BP1, IGF2R, IGFBPL1, IGSF3, ILF2, ILF3, IMPA2, INAVA, INCENP, INKA2, INSM1, IPO5, IPO9, IQSEC1, ITGA4, ITGA7,
ITGB1, ITM2A, JAG1, JARID2, JPT2, JUP, KALRN, KANK2, KCNG3, KCNH8, KCNIP2, KCNJ8, KCNK5, KCTD17, KDM1A, KDM3B, KDM5B, KDR, KEL, KHDRBS1, KHSRP, KIF11, KIF14, KIF18A, KIF18B,
KIF19, KIF20A, KIF22, KIF24, KIF2C, KIF4A, KIFC1, KLF13, KLHDC8A, KLHL4, KNL1, KPNA2, KRT19, KRT8, L1TD1, LAMA1, LAMA5, LAMB1, LAMC1, LAPTM4B, LARGE2, LBR, LDB3, LDHB, LDLR,
LDLRAP1, LGALS8, LGR4, LGR6, LIN28B, LIPG, LITAF, LLGL1, LMNB2, LOC102724560, LOXL2, LPCAT1, LRBA, LRIG1, LRIG3, LRRC15, LRRC32, LRRC42, LRRN1, LSM4, LTA4H, LTBP4, LUZP1, LYPLA2, MACF1,
MAD2L1, MAN2B1, MAP4K4, MAPKAPK2, MAPKAPK3, MAPRE1, MCC, MCL1, MCM4, MCM5, MCM6, MCM7, MDC1, MDFIC, MDGA1, MDK, MDN1, MELK, MELTF, MEST, MEX3A, MFGE8, MFNG, MIB1, MICAL1,
MICB, MIMS2, MIS18BP1, MKI67, MLEC, MMAB, MMRN1, MMS19, MND1, MPG, MPRIP, MRC2, MRGPRF, MRPL13, MRPS25, MSN, MSX2, MTF2, MTFP1, MTOR, MYBL2, MYCL, MYH10, MYH9, MYL12A,
MYL6, MYO10, MYO1B, MYO1E, MYO6, NAGS, NAP1L1, NASP, NBPF14, NBPF4, NBPF6, NCALD, NCAN, NCAPD2, NCAPH, NCBP2, NCCRP1, NDC80, NDNF, NDUFA13, NECAB3, NECTIN2, NEIL3, NEK2, NELL2,
NEUROD4, NEUROG1, NEUROG2, NHERF1, NHLH1, NHLH2, NID1, NKAIN4, NKD1, NKX6-1, NNAT, NONO, NOTCH2, NOTCH2NLB, NOTCH3, NPM1, NPTX2, NR6A1, NRAS, NSD1, NTF3, NTRK1, NTS, NUCKS1, NUDT16,
NUMA1, NUP205, NUSAP1, OLFML2A, OLIG2, OLIG3, ONECUT2, OS9, OTOGL, OTX2, OXSR1, P2RX3, PABPC1, PABPC4L, PAICS, PAIP2B, PAK4, PALD1, PALM2AKAP2, PAQR5, PARP1, PARP4, PAX3, PBK, PBXIP1,
PCARE, PCBP4, PCDH18, PCDHGA5, PCDHGB1, PCDHGB2, PCNA, PCSK9, PDE3A, PDGFRA, PDIA4, PDIA6, PDPN, PEAK1, PELI2, PEPD, PEX19, PFKFB3, PGAM4, PGM2, PHB1, PHC2, PHF21B, PHGDH, PHLDA1,
PHOX2B, PIK3R3, PIMREG, PIP5K1A, PKDCC, PKM, PKN3, PLA2G2A, PLCD1, PLCG1, PLCH2, PLD3, PLEKHA4, PLEKHG4B, PLEKHG6, PLOD1, PLS3, PLXNA1, PM20D1, PNRC2, PODXL, POLD1, POLK, POLR1A, POLR2B,
POU2F1, POU3F1, POU3F2, POU3F4, POU5F1, PPP1CA, PPP1CC, PPP1R13L, PPP1R17, PPP6R3, PRC1, PRDM14, PRDX3, PRDX5, PREX1, PRKCI, PRKD2, PRKD3, PRKDC, PROCR, PROM1, PROSER2, PRPF8, PRSS35, PRSS8,
PSAT1, PSD3, PSMD4, PSME4, PTBP1, PTGS1, PTK2, PTK7, PTMA, PTMS, PTPN13, PTPRD, PTPRF, PTPRS, PTPRZ1, PTTG1IP, PXDN, PYGB, RAB26, RACGAP1, RACK1, RAD23B, RAD51AP1, RAD54L, RAI14,
RALY, RAN, RASL12, RASSF10, RASSF3, RAX, RBM47, RBM8A, RBMX, RBP7, RBPMS, RCC2, RCN1, RCOR2, REEP6, REM1, RGS10, RGS16, RHBDL3, RMI2, RNF213, RNF24, ROBO1, ROBO2, RORA,
RPL10A, RPL11, RPL12, RPL13A, RPL15, RPL17-C18orf32, RPL18, RPL18A, RPL19, RPL21, RPL22, RPL23, RPL23A, RPL26, RPL27A, RPL29, RPL3, RPL31, RPL32, RPL37A, RPL39, RPL4, RPL41, RPL5, RPL6,
RPL7, RPL7A, RPL8, RPLP0, RPLP1, RPN2, RPRML, RPS10, RPS11, RPS12, RPS13, RPS14, RPS15A, RPS16, RPS17, RPS18, RPS19, RPS2, RPS20, RPS23, RPS24, RPS25, RPS27, RPS27A, RPS3,
RPS3A, RPS4X, RPS5, RPS6, RPS7, RPS8, RPS9, RPSA, RRBP1, RREB1, RTKN2, RUMY1, S100A1, S1PR5, SAE1, SALL1, SALL4, SATB1, SATB2, SCGN, SCN4A, SCRN1, SDCBP, SDK1, SEC14L1,
SELENON, SEMA3C, SEMA3G, SEMA6A, SEMA6B, SEPTIN11, SEPTIN2, SEPTIN6, SEPTIN9, SERBP1, SERPING1, SESN3, SET, SF3B1, SFPQ, SFRP1, SFRP2, SFTPA2, SGO1, SGSM3, SH3BGRL3, SH3BP4, SH3PXD2B, SHC1, SHF,
SHKBP1, SINHCAF, SIPA1L2, SKA1, SKA3, SLC12A7, SLC16A1, SLC17A9, SLC25A21, SLC25A24, SLC25A29, SLC25A3, SLC25A37, SLC25A6, SLC2A1, SLC2A12, SLC2A3, SLC34A3, SLC36A1, SLC38A2, SLC38A4, SLC39A14, SLC45A3, SLC4A11, SLC4A2,
SLC4A8, SLC6A3, SLC6A4, SLC6A6, SLC7A10, SLFN13, SMARCA4, SMARCA5, SMARCC1, SMARCD1, SMC4, SMPDL3B, SND1, SNN, SNRNP200, SNX18, SNX33, SOX11, SOX4, SPATA31E1, SPATA46, SPC24, SPON2, SPSB1, SPSB4,
SREBF1, SRL, SRP14, SRP9, SRRM2, SRRM4, SRSF3, SRSF6, SS18, SSBP3, SSC4D, SSR2, SSTR2, ST18, ST6GAL1, STARD9, STIP1, STK26, STMN1, STON1-GTF2A1L, STON2, STS, SULF1, SULT1C4, SUPT16H,
SUSD2, SUSD3, SVIL, SYNE2, SYTL4, TAC3, TACC2, TACC3, TAGLN2, TBC1D1, TBC1D16, TCF12, TCF7L1, TCIRG1, TEAD1, TEAD2, TEAD3, TENM3, TERT, TFDP2, TGFBR1, TGFBR3, TGIF2, THSD7B, TIE1,
TIMELESS, TIMM50, TIPE1, TIRAP, TJP1, TLE1, TLE4, TLN2, TMBIM6, TMEM120B, TMEM123, TMEM132A, TMEM92, TMEM98, TMPO, TMSB15B, TMSB4X, TNFRSF10D, TNFRSF11A, TNFRSF19, TNNT1, TOMM20, TOP2A, TP53BP2, TP53I11,
TP53INP1, TP53INP2, TPBG, TPI1, TPM3, TPP2, TPT1, TPTEP2-CSNK1E, TPX2, TRABD2B, TRAK1, TRHDE, TRIM24, TRIM28, TRIM45, TRIM5, TRIM6-TRIM34, TRIM71, TROAP, TRPV4, TSPAN14, TSPAN18, TSPAN6, TSPAN9, TSPYL5,
TTF2, TTLL6, TTYH1, TTYH3, TUBA1A, TUBA1C, TUBB4B, TUBB6, UBA1, UBE4B, UBR4, UGT3A2, UHRF1, UNC13B, VANGL1, VARS1, VASH1, VASH2, VAV2, VCAN, VCL, VPS72, VSIR, WASF2, WDFY1,
WDTC1, WFIKKN2, WIF1, WLS, WNT8B, WSCD1, XKR5, XKR7, XRCC5, XRCC6, XRN2, YBX1, ZEB2, ZFP42, ZMAT4, ZNF217, ZNF385D, ZNF516, ZNF608, ZNF664, ZSWIM5, ZWINT

Down-regulated or lower (1266):
AAK1, AARS1, ABCA3, ABCA5, ABCB9, ABCG4, ABHD14A, ABHD17C, ABHD8, ABI1, ABLIM1, ABLIM2, ABLIM3, ACBD5, ACHE, ACOT7, ACOX1, ACSL6, ACTBL2, ACVR2A, ADAMTS10, ADAMTS18, ADAMTS2, ADAP1, ADCK2,
ADCY2, ADCY5, ADCY8, ADCYAP1, ADGRA1, ADGRB1, ADGRB2, ADGRB3, ADGRG2, ADGRG4, ADGRL1, ADRA1A, AFF3, AGAP2, AGO4, AGXT, AHI1, AHSA1, AIG1, AJM1, AK5, AKAP12, AKAP6, AKAP9, AKR1C1,
AKTIP, ALDH5A1, ALDOC, ALOXE3, ALPP, AMER2, AMFR, AMIGO1, AMOTL2, AMPD2, AMPH, ANK3, ANKH, ANKRD13D, ANKRD20A1, ANKRD24, ANKRD34A, ANKRD37, ANKS1B, AP1M1, AP2B1, AP2M1, APBA1, APBB1, APBB3,
APLP1, APOA4, APOL2, ARF1, ARF4, ARFGEF3, ARHGAP20, ARHGAP24, ARHGAP33, ARHGDIG, ARHGEF10L, ARHGEF11, ARHGEF12, ARHGEF4, ARHGEF9, ARL2BP, ARL8A, ARMCX1, ARNT2, ASAH1, ASCL5, ASH1L, ASIC2, ASNS, ASPNAT,
ASPRV1, ASTN1, ATAT1, ATCAY, ATF5, ATG9B, ATN1, ATP13A2, ATP1A3, ATP1B1, ATP5IF1, ATP6AP1, ATP6V0A1, ATP6V0B, ATP6V0C, ATP6V0E2, ATP6V1A, ATP6V1B2, ATP6V1C1, ATP6V1G2, ATP8A2, ATP9A, ATXN2, ATXN2L, ATXN7L3,
B3GALNT1, B3GNT4, B4GALNT1, B4GALT2, B4GAT1, BACH2, BAIAP3, BAMBI, BCL11B, BEGAIN, BEND6, BEST1, BEX2, BEX5, BHLHE40, BHLHE41, BICDL1, BLCAP, BMERB1, BPIFC, BRD1, BRINP1, BRINP2, BRINP3, BRPF3,
BRSK1, BSCL2, BSN, BTBD8, BTNL9, BTRC, BUB1B-PAK6, BUD31, C11orf87, C12orf57, C1orf162, C1orf216, C1QL2, C1QL4, C1QTNF4, C20orf203, C22orf42, C2CD2L, C2CD4C, C2orf72, C2orf80, C6orf136, CACNA1A, CACNA1C, CACNA1D,
CACNA1G, CACNA2D2, CACNA2D3, CACNB1, CACNB3, CACNB4, CACNG2, CACNG4, CACNG5, CADM3, CADM4, CADPS, CALB2, CALHM1, CALN1, CALY, CAMK1, CAMK2A, CAMK2B, CAMK2G, CAMK2N1, CAMK2N2, CAMLG, CAMSAP2, CAMSAP3,
CAMTA1, CAPN2, CARMIL2, CARMIL3, CASC3, CASKIN1, CATSPERZ, CBLN2, CBX4, CBX6, CC2D1A, CCDC149, CCDC184, CCDC186, CCDC28B, CCDC30, CCNA1, CCNI2, CCNP, CCP110, CCSAP, CD200, CDC42, CDH15, CDK20,
CDK5R1, CDK5R2, CDKL2, CDKN2D, CEACAM19, CELF4, CELF5, CELF6, CEMP1, CENPVL1, CENPVL2, CEP170B, CERS6, CES4A, CFAP90, CFH, CGREF1, CHAC1, CHD3, CHD6, CHGB, CHL1, CHPT1, CHRM2, CHRNA2,
CHRNA4, CHTOP, CIBAR1, CIC, CKMT1B, CLASP1, CLASP2, CLDN9, CLIP1, CLIP2, CLIP3, CLIP4, CLSTN2, CLSTN3, CLTA, CLTB, CLTC, CMPK1, CMPK2, CNGB1, CNIH2, CNRIP1, CNST, CNTN3, CNTNAP1,
COL3A1, COMTD1, COPRS, COQ9, CPEB1, CPEB3, CPNE7, CREG2, CRIP2, CRY2, CSDC2, CSMD1, CSMD2, CSPG5, CSRNP3, CTIF, CTNND2, CTXN1, CUX2, CXXC5, CYFIP2, CYP46A1, CYP4F12, CYP4X1, CYTH1,
CYTH3, DAPP1, DCLK1, DCLK2, DCX, DDAH1, DDIT3, DDRGK1, DDX24, DDX6, DENND4B, DESI2, DGCR6L, DGKI, DHH, DHRS13, DHRS3, DIO3, DIRAS1, DIRAS2, DKK3, DLG5, DLGAP2, DMPK, DMTN,
DMWD, DNAH2, DNAJA1, DNAJB2, DNAJC5, DNAJC6, DNER, DNM3, DOC2B, DOCK10, DOK4, DOK6, DPF1, DPP6, DPYSL2, DPYSL3, DRD5, DRP2, DSCAM, DTNA, DTX1, DTX3, DTX4, DUSP28, DUSP4,
DYNC1I1, ECEL1, ECPAS, EEF1A2, EFR3B, EGLN1, EIF1, EIF4ENIF1, EIF4G2, EIF5, ELAPOR1, ELMOD1, ENDOD1, ENDOG, ENO2, EPB41L1, EPC1, EPHA10, EPHA5, EPM2AIP1, EPRS1, EPS15, ERC2, ERFL, ETNK2,
EVI5L, EVL, FA2H, FABP3, FAIM, FAIM2, FAM135B, FAM13C, FAM161B, FAM163A, FAM168A, FAM168B, FAM169A, FAM171A2, FAM184B, FAM219A, FAM219B, FAM43B, FAM8A1, FAXC, FBXL15, FBXL16, FBXL17, FBXL2, FBXO11,
FBXO41, FBXO42, FBXO44, FBXW4, FBXW7, FCHSD2, FEM1B, FGF11, FGF13, FGF17, FHIP2B, FLYWCH2, FN3K, FNBP1, FNDC4, FNDC9, FOS, FRRS1L, FUT3, FXYD6-FXYD2, FXYD7, FYCO1, GABARAPL1, GABARAPL2, GABBR1,
GABRA2, GABRA3, GABRB1, GABRE, GABRG2, GALNT15, GALNT9, GAP43, GARNL3, GBP2, GDAP1L1, GDI1, GFOD1, GFOD2, GGTLC2, GIT1, GJD2, GKN1, GLRA2, GLS2, GLT1D1, GLTPD2, GNAO1, GNAQ, GNAS,
GNB5, GNG2, GNG3, GNL1, GNPDA1, GOLGA3, GOLGA8A, GPAT3, GPLD1, GPM6A, GPNMB, GPR135, GPR137, GPR162, GPR173, GPR26, GPR27, GPR61, GPR85, GPRASP1, GPRASP2, GPRIN1, GRIA1, GRIA2, GRIA4,
GRIK5, GRIN2D, GRIN3A, GRINA, GRIP2, GRK2, GRM7, GSK3A, GSTM3, GTF2F1, GTF2IRD2B, GUCY1A2, GUK1, GZMB, H2AC11, H2AC25, H2AC6, H2BC21, H2BC26, H2BC3, H2BC4, HBEGF, HCN3, HCRTR1, HDGFL3,
HERPUD1, HID1, HINT1, HINT3, HIP1R, HIVEP2, HNRNPC, HOXB5, HPCAL1, HPCAL4, HRK, HS6ST3, HSP90AA1, HSPA12A, HSPA1A, HSPA1B, HSPA4L, HSPA6, HSPA8, HSPB1, HSPH1, HTR5A, HYI, ICA1L, IDH3A,
IDH3G, IDS, IFIT5, IFITM10, IGFBP7, IGIP, IGSF21, IL17D, IL31RA, INA, INSYN2A, IP6K1, IPO13, IRF2BPL, IRF9, ISLR2, ISM2, JAK1, JAK2, JAKMIP3, JAZF1, JMJD6, JPH3, JPH4, JUN,
KBTBD11, KBTBD6, KCMF1, KCNA2, KCNA3, KCNB1, KCNC1, KCND2, KCND3, KCNH2, KCNIP1, KCNJ3, KCNJ9, KCNK1, KCNK12, KCNK3, KCNK4, KCNMA1, KCNT1, KCTD13, KCTD2, KCTD4, KHDC3L, KHDC4, KIAA0319,
KIAA0408, KIAA0513, KIAA1549L, KIDINS220, KIF1A, KIF1B, KIF21A, KIF21B, KIF2A, KIF3A, KIF3C, KIF5A, KIFAP3, KIFBP, KIFC2, KLHDC10, KLHL1, KLHL22, KLHL42, KMT5B, KNDC1, KSR2, LANCL2, LARP1, LARP6,
LASP1, LDLRAD4, LEFTY1, LETMD1, LGALSL, LGI3, LHFPL3, LHX9, LIMCH1, LIN7B, LIN7C, LKAAEAR1, LLGL1, LMO3, LMTK1, LMTK3, LOC112694756, LONRF2, LORICRIN, LPCAT4, LPL, LRFN4, LRP11, LRP3, LRRC37B,
LRRC41, LRRC7, LRRC73, LRRN2, LSM11, LSM14B, LY6H, LYNX1, LYSMD2, LZTS1, MAB21L2, MACIR, MAGED1, MAGED2, MAGED4, MAGED4B, MAGEH1, MAGEL2, MAN2A2, MANEAL, MAP1LC3A, MAP1LC3B, MAP2K4, MAP3K12, MAP6,
MAP7D1, MAP9, MAPK10, MAPK8IP2, MAPK9, MAPKBP1, MAPRE2, MAPRE3, MAPT, MARCHF4, MARK1, MAST2, MATCAP1, MAZ, MBD1, MBOAT2, MCF2L2, MCRIP2, MDGA2, MEAF6, MED8, MEIS2, METAP2, MFF, MFN2,
MIA, MICOS10-NBL1, MID2, MIGA1, MINAR1, MINDY2, MKRN1, MLLT11, MMP12, MMP24, MNMIP1, MOAP1, MOGAT3, MORF4L1, MPHOSPH8, MPP2, MPP3, MPPED2, MRAS, MRFAP1, MSL1, MTARC2, MTHFR, MTMR4, MTSS1,
MTSS2, MTURN, MVB12B, MVD, MYH7, MYO5A, MYT1L, NACAD, NALCN, NANOS3, NAP1L2, NAP1L3, NAP1L5, NAV3, NBPF15, NCOA3, NCOA7, NCS1, NDFIP1, NEBL, NECTIN4, NEFL, NEGR1, NEXMIF, NF2,
NFE2L1, NFIB, NGRN, NIPAL3, NKAIN2, NKX6-2, NLGN3, NLRP3, NMNAT2, NPAS3, NPB, NPDC1, NPIPA2, NPRL2, NPTXR, NRBP1, NRG2, NRN1, NRXN2, NRXN3, NSD3, NSF, NSG1, NSG2, NT5C1A,
NTM, NTNG2, NTRK2, NTSR2, NUDT3, NXPH1, NYAP1, NYAP2, OAT, OBSL1, OCIAD1, OGA, OLFM1, OLFM2, ONECUT3, OPCML, OPRL1, OPTN, ORAI2, OSBP2, OSBPL7, OTP, OTUD1, OXCT1, OXT,
P2RX5, P4HTM, PACS1, PACSIN1, PAFAH1B1, PAFAH1B3, PAG1, PANX2, PARP2, PARP6, PATJ, PCBD1, PCDH10, PCDH7, PCDH9, PCDHA11, PCDHA4, PCDHAC2, PCDHB16, PCDHGC5, PCLO, PCSK1, PCSK1N, PCYT2, PDE10A,
PDE4B, PDE4DIP, PDIA2, PDXK, PDZD4, PEA15, PEBP1, PGAP4, PGM2L1, PGRMC1, PHACTR3, PHF2, PHF24, PHLDA3, PHLPP2, PHYHIPL, PI4KB, PIANP, PICK1, PINK1, PIP4K2B, PITHD1, PITPNC1, PITPNM2, PITPNM3,
PIWIL2, PJA1, PJA2, PKLR, PLA2G4C, PLCD4, PLCXD3, PLEKHA6, PLK2, PLPP5, PLPPR1, PLPPR2, PLPPR4, PLPPR5, PLXDC1, PLXNA4, PLXNC1, PMEPA1, PMM1, PNCK, PNMA1, PNMA2, PNMA5, PNMA6F, PNMA8A,
PNMA8B, PNMA8C, PODXL2, POTEJ, POU6F1, PPFIA2, PPFIA3, PPM1K, PPP1R13B, PPP1R14C, PPP1R3E, PPP2R1A, PPP2R2B, PPP2R2C, PPP2R5B, PPP3CB, PPP3CC, PPP3R1, PRAF2, PRDM4, PREPL, PRKACB, PRKAR1A, PRKAR1B, PRKAR2B,
PRKCA, PRKCZ, PRMT2, PRNP, PRR36, PRR7, PRRT2, PRRT4, PRRX1, PSD2, PTEN, PTPN5, PTPRA, PTPRE, PTPRH, PTPRM, PTPRN, PTPRR, PTPRT, PTPRU, PVR, PYGO1, R3HDM2, RAB12, RAB14,
RAB15, RAB24, RAB27B, RAB30, RAB33A, RAB39B, RAB3A, RAB3C, RAB43, RAB5B, RAB6A, RAB6B, RAB6D, RAB9B, RABGAP1L, RAI2, RALYL, RAP1GAP, RASAL2, RASGRF1, RASGRF2, RASL10B, RASSF3, RBFOX3, RCAN2,
RCAN3, RDH13, REEP2, REEP5, RELN, RETREG2, REV3L, RFK, RGPD1, RGS11, RGS6, RGS7BP, RHBDD2, RHOB, RIMKLA, RIMS1, RIMS2, RIMS3, RIMS4, RNASE12, RND3, RNF112, RNF14, RNF150, RNF152,
RNF157, RNF19B, RNF208, RPH3A, RPL10L, RPRM, RPS10-NUDT3, RPS6KA4, RRAGB, RSRP1, RTL5, RTL6, RTN1, RTN3, RTN4, RTP5, RUBCN, RUSC2, RXRB, SAMD10, SAMD11, SAMD4A, SARAF, SAT2, SBK1,
SCAF1, SCAMP3, SCAMP5, SCCPDH, SCD5, SCG2, SCG5, SCML4, SCN2A, SCN2B, SCN3A, SCN3B, SCN9A, SDC3, SDR16C5, SEC62, SEPTIN3, SEPTIN5, SEPTIN7, SERINC1, SERTAD4, SESTD1, SEZ6, SEZ6L, SFTPC,
SFXN3, SGIP1, SGSM1, SH3BP5, SH3GL3, SH3GLB1, SHANK1, SHANK2, SHC3, SHD, SHISA4, SHISAL1, SLC12A5, SLC16A14, SLC17A6, SLC1A2, SLC1A4, SLC22A17, SLC22A5, SLC24A3, SLC25A23, SLC25A4, SLC2A11, SLC30A10, SLC30A4,
SLC35E1, SLC35E2B, SLC35F1, SLC41A2, SLC43A2, SLC4A10, SLC4A3, SLC5A7, SLC60A1, SLC6A11, SLC6A17, SLC6A9, SLC7A14, SLC8A1, SLC8A3, SLC9A7, SLC9B2, SLITRK3, SMAD1, SMAD9, SMAP1, SMAP2, SMARCC2, SMARCD3, SMIM10L2B,
SMIM13, SMIM32, SMIM44, SMPD1, SNAP25, SNAP91, SNCA, SNCB, SNRPN, SNU13, SNX10, SOBP, SOD2, SOWAHA, SPACA6, SPHKAP, SPIN3, SPNS1, SPOCK1, SPOCK2, SPOP, SPRED3, SPRYD3, SPTAN1, SPTB,
SQSTM1, SRCIN1, SRPRA, ST3GAL3, ST8SIA2, ST8SIA3, STAC, STAMBPL1, STAT3, STAT5A, STAT5B, STK32A, STK40, STMN2, STMN4, STOML1, STX12, STX1B, STXBP1, STXBP5, STXBP6, SUGP2, SV2A, SV2B, SYBU,
SYN1, SYNE1, SYNGR1, SYNGR3, SYNM, SYP, SYT12, SYT13, SYT15B, SYT16, SYT17, SYT3, SYT4, SYT5, TAC1, TACC1, TAGLN, TANC2, TAOK3, TARBP1, TBC1D24, TBC1D9, TBKBP1, TBX3, TCEAL1,
TCEAL2, TCEAL4, TCEAL6, TCF25, TERF2IP, TESK1, TFAP2E, TH, THRA, TIMP2, TLE2, TLE5, TLE6, TLX1, TLX2, TM2D3, TMC3, TMCC1, TMEM130, TMEM132E, TMEM145, TMEM151A, TMEM151B, TMEM178B, TMEM179,
TMEM191B, TMEM229B, TMEM231, TMEM25, TMEM255A, TMEM268, TMEM271, TMEM35A, TMEM59L, TMOD1, TMOD2, TMSB10, TMX4, TNFAIP8L2-SCNM1, TNFRSF6B, TNIK, TNR, TNRC18, TNS1, TOM1L2, TPPP, TPPP3, TPRN, TRANK1, TRIB2,
TRIB3, TRIM2, TRIM23, TRIM67, TRIM69, TRIM8, TRIM9, TRNP1, TSC22D1, TSLIG3C, TSPAN7, TSPYL1, TSPYL2, TSPYL4, TTC9, TTC9B, TTLL9, TUB, TUBB2A, TUBB4A, TUBE1, TUBG2, TUNAR, TVP23A, UBAP1L,
UBC, UBE2QL1, UBE2Z, UBQLN2, UBXN6, UCHL1, UFC1, UGT1A6, ULK2, UNC13C, UNC79, URGCP, USP11, USP22, VAMP1, VAMP2, VAPA, VAT1L, VEGFA, VEGFB, VGF, VOPP1, VPS26B, VSNL1, VSTM2L,
WBP2, WHRN, WNT4, WSB2, XIAP, XPR1, YARS1, YWHAB, YWHAG, YWHAH, ZACN, ZBTB38, ZBTB4, ZCCHC12, ZCCHC18, ZDHHC22, ZER1, ZFAND5, ZFYVE19, ZMYND11, ZNF213, ZNF248, ZNF25, ZNF285, ZNF32,
ZNF324, ZNF358, ZNF362, ZNF428, ZNF483, ZNF503, ZNF512B, ZNF540, ZNF704, ZNF711, ZNF721, ZNF827, ZNF853, ZRSR2, ZSCAN18, ZYG11B

Gene list: GSE129241 3 V 0 VALPROIC ACID HUMAN
Study: GSE129241
